Organism: Homo sapiens
Source: Enrichr library Sciplex Drug Perturbation Signatures 2025
Set type: genes differentially expressed after treatment with a drug or compound
Resource: https://jaspar.elixir.no/

Up-regulated or higher (500):
AATF, ABCC1, ABL1, ACLY, ACSL3, ACTN1, ACTN4, ACTR1A, ADAM10, AEBP2, AFG2A, AGR2, AHSA1, AKAP12, AKR1B10, AKR1C1, AKR1C3, ALDH1A1, ALDH3A1, ANKLE2, ANKRD11, ANKS1B, ANXA1, AOPEP, AP2M1,
APLP1, AQR, ARHGAP12, ARHGAP18, ARHGAP21, ARHGAP24, ARHGAP9, ARL15, ARL4C, ARRB1, ASH2L, ASPH, ASPM, ASTN2, ASXL1, ATL2, ATP2B1, ATP6V0A2, ATRAID, ATRN, ATXN2, ATXN7L1, AUP1, AVEN, B3GALNT2,
B4GALT5, BAMBI, BAZ2B, BCAS1, BMPR1B, BNIP2, BRCA1, BRD8, BRI3BP, BSG, BTBD7, BUB1B, BUD23, CADM2, CAMK2D, CASK, CASTOR2, CCDC6, CCDC88A, CCDC91, CCND3, CCNI, CCNY, CCT5, CD58,
CD9, CDC27, CDC42BPA, CEBPZ, CELF1, CENPF, CENPU, CEP128, CEP290, CEP350, CHLSN, CHORDC1, CHST11, CKAP4, CLASP2, CLN6, CLOCK, CLPTM1, CLTC, CLU, CMIP, CMSS1, CNIH1, CNNM2, CNOT12,
CNTN1, COL4A3, COP1, COTL1, COX10, CPSF4, CREG1, CRK, CRLF3, CSTB, CUX1, CYBA, CYP24A1, DBI, DCBLD2, DCLK2, DCTN1, DENND5B, DHCR7, DHDDS, DHX15, DHX8, DIAPH1, DLG1, DLGAP3,
DMWD, DNAJC22, DNAJC5, DNAJC7, DNM1, DOCK5, DPP8, DSPP, DST, DUSP5, DYNC2I1, ECD, ECE1, ECT2, EEF1A1, EGFR, EGLN1, EIF2AK2, EIF4G1, ELOVL5, ELP4, EMC8, ENAH, ENO1, EPB41L1,
EPN1, EPS8, ERLIN2, EXOC4, EXOSC2, EXT2, FADS2, FAM120A, FARSA, FAT1, FBXL17, FBXL5, FBXO34, FGD6, FGG, FKBP9, FLII, FNBP1L, FNDC3A, FRYL, FTH1, FTL, FZD6, GAPDH, GCLC,
GCNT2, GDE1, GFOD1, GIT2, GLYR1, GPBP1, GPRC5A, GPX2, GPX8, GRAMD1B, GSTCD, GTF2F1, GTF3C2, GULP1, HACD3, HDHD3, HEATR1, HJURP, HNF1A, HNRNPR, HP1BP3, HSP90AA1, HSP90B1, HSPA5, HSPD1,
HSPH1, HUWE1, IGFBP6, IMMP2L, INIP, INPP4B, INPP5F, INTS7, IP6K2, ITCH, JAK1, JAZF1, JMJD1C, KAT6A, KCTD20, KDELR1, KIAA0232, KIAA0319, KIF16B, KIF1B, KRT18, KRT8, KRT81, LARP1, LDHB,
LGALS12, LIMCH1, LITAF, LMNB2, LRP10, LRPAP1, LRPPRC, LRRC37B, LUZP1, MAP2K1, MAP2K4, MAP3K14, MAPKAP1, MATN2, MBOAT7, MBTD1, MCM4, MED13L, MEGF9, METTL15, METTL8, MFAP3, MFSD12, MICOS13, MKI67,
MKLN1, MLLT3, MORC4, MPRIP, MRPL12, MRPS5, MRTFA, MSRB3, MTCL2, MTDH, MUSK, MYH14, MYO5A, MYOF, MZF1, NAMPT, NAT8, NCOA3, NCOR1, NEBL, NEO1, NHERF1, NIPSNAP1, NLRP2, NOTCH2,
NPEPPS, NPM1, NQO1, NR6A1, NRCAM, NSMCE2, NSRP1, NSUN2, NUCB1, NUCKS1, NUFIP2, NUMA1, NUP153, NUSAP1, NXPE3, OCIAD1, OGA, OGFOD1, OLA1, OPN3, OSBPL3, PABPC1, PACSIN2, PAFAH1B3, PAQR5,
PARD6B, PCLO, PCM1, PDCD6IP, PDE10A, PDE3A, PDIA6, PDSS2, PDXK, PEPD, PFN1, PGAP1, PHACTR2, PHACTR4, PHB1, PHF3, PHGDH, PHRF1, PITPNM2, PKM, PLCE1, PLCH1, PLS3, PLXNA2, PNN,
POGZ, POLK, POLR2I, PON3, PPA1, PPARG, PPP2R1B, PPP6R1, PRDM4, PRELID2, PRKCI, PRKD1, PRPF40A, PSD3, PSMB6, PSMD11, PSMD5, PTDSS1, PTK2, PTPN1, PTPN11, PTPN3, PTPRJ, PTRH2, PTTG1IP,
PUM2, PUS7, PYGB, R3HCC1L, RAB10, RAB33B, RABGAP1L, RAD51B, RAP1A, RARB, RB1, RBFOX3, RBM47, RBMS1, RBPMS, RC3H2, RCC1, RCOR1, RNASEH1, RNF13, RNF213, RPL12, RPL13A, RPL19, RPL27,
RPL30, RPL5, RPLP1, RPS11, RPS2, RPS25, RPS27A, RPS29, RPS4X, RPS5, RPS6, RRBP1, RRP1B, RSPO3, RTN3, SAFB, SAMD4A, SBF2, SCAP, SCD, SCLT1, SDAD1, SDK2, SEC16A, SEMA3A,
SEPTIN10, SEPTIN9, SERINC3, SETD3, SETX, SF3B1, SIK2, SIPA1L1, SKAP2, SLA2, SLC22A5, SLC2A3, SLC35F3, SLC35F6, SLC38A10, SLC75A1, SLC7A11, SLC7A5, SLC9A7, SLMAP, SLTM, SLX4IP, SMAD2, SMUG1, SNX24,
SOCS6, SON, SPG7, SPIDR, SQLE, SRC, SRFBP1, SRGAP2, SSR4, ST3GAL5, STK24, STK38, STMN1, STT3B, STXBP5, SUFU, SUPT20H, SYNE2, SYT1, TAF2, TAX1BP1, TBC1D5, TENM3, TESC, TGIF1,
TKT, TLN1, TM4SF1, TM4SF18, TM4SF20, TM9SF3, TMBIM6, TMEM131, TMEM164, TOB1, TOM1L2, TRAK1, TRAM1, TRAM2, TRIM56, TRNT1, TRPC4AP, TTC33, TTC7A, TUBB, TYW1, U2SURP, UBC, UBE2D3, UBE2G1,
UBL4A, UBQLN1, UBR3, UBR5, UGDH, UPF2, USP37, USP42, VPS13B, VPS72, WASHC4, WNT7B, WWC1, WWC3, XPO1, YWHAG, YWHAZ, ZMIZ1, ZMYND8, ZNF638, ZNF652, ZNF75A, ZRANB2, ZRANB3, ZZZ3

Down-regulated or lower (499):
IQSEC2, ABR, GPCPD1, NBEAL1, C5, PHF21A, MRPS34, PDE4D, ZFAND3, RPL37, SEMA4B, PRKAA2, DHRS3, RPLP0, FCGBP, DENND4C, BRAF, TRAF3, PCNX2, MCM8, RASA2, TMEM87A, LNX1, RICTOR, FBH1,
NRP1, PPP3CA, MLPH, TXNDC12, MAP1B, NPAS2, RNF216, GCN1, STAT6, ACIN1, CDV3, RALGAPA2, NFAT5, PPP2CB, OXSR1, BCL2L13, THOC2, CLASP1, RPSA, CMTM8, GAB2, RNF138, GOLGB1, TACC1, SFXN5,
PER2, DNAAF9, UBASH3B, PAFAH1B1, MUC5B, BIRC6, SCN9A, PBX3, DSTN, SERPINA2, RIOK3, RNASE1, ARSL, B4GALT1, LANCL1, SMC4, TAF15, S100A4, SRSF10, LAMP2, YY1AP1, HADHA, LUC7L3, CYB5B, RABEP1,
CSTPP1, PA2G4, MED13, FA2H, USP9X, KYNU, NCOA1, PPP6R3, FGD4, MYO10, USP34, PDPR, TRIO, STAM2, MTUS1, NETO2, ASCC2, AHCYL2, PLIN3, EEA1, HSPA12A, LRIF1, DPYSL2, GSR, PDE7A,
TSG101, NUBPL, IFT74, KANSL1, CACNA1D, TATDN1, ITGB5, ARFGEF1, ACER3, GNPDA1, CPT1A, PLCB1, GALNT10, SPATS2, ABCC3, ARHGEF3, ARID4B, NBEA, PRKRIP1, ZMYM4, ZBTB20, IGF2BP3, SPATA7, SEC31A, RNF169,
NIPA1, KPNA4, MGST1, AKT3, LETMD1, GFPT1, MAN2C1, HNRNPF, HIF1A, NEDD4, SEZ6L2, IGFBP3, FHIT, SMAD3, WDR62, OSBPL6, TNFRSF10B, CCAR1, NUCB2, CYP4F11, BCAS3, MARF1, TFPI, BTBD9, PDZD8,
GOLGA4, WDR59, ST3GAL2, TMEM135, SLC12A2, NSD2, PRR11, CCND1, EFNA5, AHCYL1, GNAI3, LASP1, FMNL2, ABCC4, ABCB7, ANKRD52, BCL9L, SND1, NFIA, DDX17, FARS2, MYO1D, RAI1, HSPB1, TCF12,
BCAT2, LMBR1, ZFR, SQSTM1, RPL28, GSE1, FAM13B, FANCC, LGR4, ERICH1, MACO1, TAGLN2, MARK3, RLF, APP, GRN, DDI2, MSH3, HECW1, FAM107B, TNRC18, DCAF5, PIP4K2A, CTDSPL, PACS1,
SPSB1, PTPN14, DRC8, PRKCSH, LRBA, GDNF, PAK4, CALR, TCF7L2, PICALM, UTP6, PARD3B, PITPNA, SHANK2, NUP98, ATRX, EDN1, PIP5K1A, TTC28, GEMIN5, PIK3CB, LARP4, RAB11FIP1, ATL3, KDM2A,
NF1, MAP4K4, VAPB, SLC23A1, EIF3A, RABL6, RPL37A, DLG5, PIKFYVE, ANKRD18A, PCCA, TUT7, IARS1, HM13, MAPKAPK5, FGB, SMIM14, SPRED2, LONP2, NCAPG2, TM9SF2, LLGL2, POLA2, SLC39A9, NFIB,
RNF149, DNAJC1, PHC3, MLLT10, CA12, WNK1, EML4, EXOC6, BAIAP2L1, FAF1, VIM, VMP1, IGF1R, AKAP13, TEAD1, LRMDA, SUMF1, RPS16, GTF2IRD1, CLDN2, ARHGAP5, ITGB1, ZNF146, KCMF1, PLD5,
PCSK5, TNPO1, SH3D19, CFAP44, UBE2E2, ZSWIM5, FLNA, BRD10, AUTS2, RPN2, RPL23, SERINC5, DTNB, YWHAE, MB21D2, MED29, VPS13A, TNRC6B, PRKDC, RBM14-RBM4, MACROH2A1, APBB2, SETD5, SBNO1, SPTBN1,
BICC1, PPP4R1, CHCHD2, MBD5, UBE2K, ROBO1, MAML3, MBNL1, RAB11FIP3, AKAP9, SLC22A3, ADPGK, SETBP1, DGLUCY, PTGS2, ZNF280D, TUT4, RPTOR, FOSL1, VDAC2, DERL1, TPD52, SIN3A, C2CD5, CD46,
DPY19L3, CORO1C, CERS6, HMGCS1, GMDS, RMND5A, PDE1C, MTA3, ERC1, AGFG1, ERRFI1, WWOX, TANC2, MTHFD1L, PARD3, MZT2B, CAPNS1, ZNRF3, HDLBP, NUMB, DGUOK, PRIM2, TMEM181, TRPM7, RHOC,
USP32, FBXO42, SEC23A, PPIG, KDM5B, PARP4, BRD4, NFX1, ARMH3, PMS2, ERC2, RBM23, CPLANE1, EEIG1, YES1, NPLOC4, TBL1X, SOS2, TPI1, VWA8, NRG1, FBXL20, MAP7, LGALS3BP, CP,
TALDO1, MUC5AC, CAMKMT, ACTR2, CTSD, MAPK8, HIBADH, ANKRD17, PSEN1, FUS, THSD7A, TNRC6A, HECTD1, TRPC1, EZR, PAPPA, DENND6A, ZNF33A, RPS21, RBBP4, EPC1, ANXA4, NAV1, HELZ, TC2N,
BLTP2, CDS2, IPO9, TNS3, PCED1B, KIF13A, OSBP, MORF4L1, RPH3AL, DAPK1, FCHO2, NT5C2, CHD9, ASCC3, ALKBH5, FN1, BAZ1A, FNDC3B, COG5, NINL, AGAP1, TGM2, AMBRA1, ADAR, RORA,
BCL2L1, TRIM24, RAI14, HIP1, EHBP1, ARHGAP26, PHKA2, CKAP5, KIDINS220, VPS51, HNRNPL, NR4A1, NSD3, PPFIA1, ETF1, ZNF148, RPL31, PRNP, PRKCE, PHLDB2, TSPAN4, NBAS, SCYL2, ZHX3, UTRN,
ATOSA, SLC39A11, DDAH1, AZIN1, ELL2, RBM39, MYO9A, PMEPA1, PLA2G4A, PDLIM1, HS2ST1, KANK1, ZKSCAN1, PDE8A, SNX4, ARHGAP42, TMSB10, CHPT1, CEP112, MAP4, RTN4, TMEM245, TENT2, UNC13B, ITSN2,
TTC17, SPAG9, KLHL5, GJD3, ZC3H3, ITGB4, MIDN, MEGF8, ABHD2, UBA2, RAB6A, MGLL, TLK1, PRPF3, GNA12, BABAM2, EVA1C, ANXA2, HLTF, WDR33, AP2B1, SUPT16H, RPL29, NUP155

Gene set: A549 AZD1480 10NM 24H
